Gene list: FGFR4
Organism: Homo sapiens
Source: Enrichr library LINCS L1000 CRISPR KO Consensus Sigs
Set type: genes differentially expressed after knockdown, knockout, mutation or overexpression of the named gene
Resource: https://maayanlab.cloud/sigcom-lincs/#/Download

Up-regulated or higher (244):
ABCB6, ACTN1, ADA2, ADIPOQ, AGRN, AKAP9, ALB, ALDH2, ANXA4, AQP3, AQP6, AREG, ASXL2, ATP7B, AZGP1, BAMBI, BBOF1, BCHE, BLNK, BST2, BTAF1, BTBD3, BTG2, CA12, CA2,
CAD, CALD1, CAP2, CAPG, CBX5, CD1D, CD36, CD81, CDA, CDC20, CDH1, CELSR2, CFD, CHD9, CHI3L1, CLCA2, CLPX, CNN1, CNPY3, COL4A6, COL9A3, CORO1A, CRABP2, CSAD, CSTA,
CTSB, CTSG, CYP26A1, DAAM1, DDX21, DENND5A, DGKD, DHRS2, DIP2C, DLD, DNAJB6, DNMT1, DSP, DTX4, EFHD1, EIF4G1, ELN, ELOVL2, EPS8L2, ERBB2, FABP4, FAM13A, FBN2, FBXO21, FGFR1,
FGFR2, FGFR3, FIS1, FZD5, G0S2, GABBR1, GABRE, GALNT12, GATAD1, GLI3, GNAS, GPR183, GPRC5A, GPRC5B, GPX2, GRB14, HACD3, HEATR1, IARS2, IL1RN, INAVA, INSR, IPO5, IRS1, ITM2C,
KANK1, KIAA0513, KLK6, KRT14, KRT15, KRT16, KRT17, KRT23, KRT5, KRT7, KRT8, LAMA5, LGR4, LIG1, LIN28A, LMNA, LMNB2, LRRC15, MACF1, MARCKS, MBOAT7, MDM2, MEIS1, MEIS2, MMP1,
MMP3, MMP9, MNDA, MTA1, MTHFD1, MTMR1, MUC16, MUC4, MUC5B, MYCL, MYH10, MYOF, NACC2, NBPF10, NDRG2, NEK2, NFATC4, NISCH, NLRP2, NME4, NOS3, NUP62, OLFML3, OPN3, PABPC4,
PBX1, PCCA, PCK1, PCLAF, PCNA, PCP4, PDK4, PEG10, PEG3, PGAM1, PIEZO1, PIP, PLAC8, PLBD1, PLCG2, PLIN1, PLP2, PLXDC1, PLXNB1, POSTN, PPARG, PPFIBP2, PPIG, PPOX, PPP1R3C,
PROM1, PSCA, PSMF1, PSRC1, PTGER3, RAB15, RBM25, RBM47, RBP4, RNH1, RNPS1, RPS4Y1, RRBP1, RRP12, RRS1, S100A12, S100A2, S100A8, S100A9, S100B, SASH1, SCD, SEMA3C, SERPINF1, SF3B3,
SFRP1, SIRT3, SLC19A2, SLC5A6, SLC7A8, SMC1A, SNX5, SORBS1, SORBS3, SORL1, SPAG7, SPRR1B, ST3GAL6, ST6GALNAC2, SUCLG2, TBC1D1, TCF7L1, TFF1, THBD, TLK2, TMT1A, TNFRSF21, TNNT1, TP63, TPR,
TRAK1, TRIM28, TRIM29, TRIP6, TRRAP, TSEN2, TUBB6, TYRO3, UCP2, UPK1B, USP10, VCAN, VCL, VSNL1, WEE1, WT1, ZBTB18, ZDHHC11, ZNF185

Down-regulated or lower (245):
EIF5A VNN1 NPY KDELR3 SPOCK1 CLTB BAX CDK19 RAP1GAP2 MAB21L1 PSMD10 CCNA1 CYB561 PRPF18 SCAND1 DDA1 NOL4 ISL1 MCTP1 DOCK4 DACH1 SST RFNG CFI ABHD6
ADAMDEC1 GSTM3 BIRC3 CXADR STMN2 CCN3 GATA2 HOXA10 CEMIP PDZK1IP1 CLEC2B RALA YME1L1 RCN1 GRAMD1B STXBP6 TAX1BP3 MERTK RTN2 DCN TM4SF4 DNAJC15 STK10 ARHGEF3 NPL
GIMAP4 WWC1 YIPF5 KLRB1 ALCAM IFI6 PPP2R3C EGFL6 GZMB MMP7 TBCB EEF1A2 FAR2 CEP57 APOC1 TCEAL9 CHGA FCGR3B TAGLN2 RGS2 YIF1A FGFR4 ZNF804A UCHL1 CASP2
PRR15L AMACR ME2 APOB RGS4 DMBT1 SCG5 C4BPA IL1R2 PSMA6 ASCL1 IL1R1 CLU PWP1 STAM CADM1 EIF2S3 CTTN CAVIN3 ERG LTBP1 FRY TYRP1 PTPRN2 PAPSS2
GPM6B NECAP1 GNLY IL32 SEPHS2 MRPL48 NELL2 PDLIM3 LMCD1 CD84 GOLT1B POPDC3 PLA2G7 DCTN4 HSPA8 CD59 GRK5 TNFAIP6 UXT FBXW11 TFPI SORBS2 PSMA5 NRCAM MRPS30
PPM1H STX12 LPAR1 MFAP3 DENND2D PRSS3 SPOCK2 BMI1 CTSE EAPP PCSK1N RASGRP1 CDCP1 STAR BEX3 DUSP6 NECTIN3 NEBL TUFT1 TXNL1 CHAC1 HS3ST1 SORD CNOT8 CYB5A
PMEPA1 SMAD1 SLC2A5 KCNJ2 PDE4DIP GAPDH GCH1 ABCG1 FABP5 TSPAN13 DIO2 ABCB1 TARP PMAIP1 LTBP3 UBXN1 HTATIP2 ADAMTS1 BIK RND3 TNIK GLRX SCG2 FGG ATP8A1
BCAT1 ORM1 MED7 NR1H3 COMMD3 GSTA4 PACSIN2 G3BP1 CCL18 COL3A1 TCIM SAR1A NMU RBM22 KIF5C LUM SYT11 IFNG SNX7 BNIP1 REG3A HSPA1A ATF4 LGR5 HOPX
IL33R TLE1 STT3A GTF2B PRDX2 QDPR UFD1 GATA6 TRAPPC3 COL21A1 TGFBR3 RELN CLDND1 SFTPA2 SECISBP2L KIF5B CELF2 TMEM176B TMEM14A GULP1 FABP6 CPM CAMLG SLC1A1 DPP4
WFDC1 SLC4A4 PDP1 PRPH IFI27 FADD RPL26L1 CFH GZMA RPP38 TM4SF1 PGC PDE4D CCL20 SMCO4 TSPAN8 CD44 CGA GTPBP8 TMSB15A
